# Norepinephrine (hydrochloride)_LoVo

Organism: Homo sapiens
Source: Harmonizome dataset Tahoe Therapeutics Tahoe 100M Perturbation Atlas
Set type: drug perturbation
Association: gene-drug perturbation associations by differential expression of gene following drug perturbation
Measurement: gene expression by RNA-seq

Norepinephrine (hydrochloride) perturbation in LoVo cell line (Tahoe Therapeutics)

Increased expression (100):
RPS12 HNRNPA2B1 LMO7 FAT1 EZR NPM1 LGR5 MYO1E DSPP PABPC1 LDHA PCBP2 PPP3CA ITPRID2 INTS6 RIMKLB SLC12A2 NAP1L1 AHNAK ARIH1 RPS3 MUC13 MSI2 ZSWIM6 PTPRB
MPRIP MYO5B HNRNPH1 EIF4A2 RPL4 AKAP13 ASPH FRMD5 NAB1 OXSR1 EXT1 CTBP2 CATSPERB NR4A1 RPS8 ZCCHC7 KLF5 CEMIP AREG P4HA1 F3 EGFR HERC4 DNAJA1 CLOCK
SLCO1B3-SLCO1B7 CRIM1 RCOR1 ESYT2 SLTM UBE3C ZC3HAV1 SPINK13 NABP1 DST ZNF638 IL1RAPL1 PTPRG LPP JUN RPS4Y1 SMAD3 PSD3 FMNL2 DYNC1H1 RPL7A APP HSPA8 PPP6R3 TRIO
MYH14 LOC105378220 OSBPL10 EIF3A SND1 PGK1 NCOR2 PPFIBP1 ERRFI1 IFRD1 DOCK5 PDLIM5 OGDH UBE2E2 NR4A3 LRPPRC TC2N UBAP2 ACTG1 PEAK1 SLC5A3 CCNYL1 LRRC23 RABGAP1L CAPRIN2

Decreased expression (100):
MDM2, RPL34, EPS8, PRSS3, ITGA2, CALB1, PKP2, GOLGA4, RPL35A, STAT1, PDE4D, PDIA3, GAPDH, TXNRD1, TRIM2, HSPA5, TSPAN8, RPS6, RAP1B, RPLP1, PRELID2, SERPINB5, TMSB10, LRRFIP1, GARS1,
TAX1BP1, RRBP1, ETNK1, MON2, HSP90B1, SLC7A11, SLCO1B3, ACTN4, PTMA, PCDHB16, SHROOM3, RPS21, PTPN13, SH3RF1, TNRC18, VPS37B, FTH1, ABHD17C, WWC1, SNX9, ARHGAP29, DSG3, ANXA2, BTBD9, TNFRSF10B,
NT5C2, UBE2H, ATXN1, FERMT1, GCNT3, RPS24, TPT1, C6orf132, PDE8A, RTN4, PTPN12, GORASP2, AVL9, COG5, ATP5F1B, MKI67, SH3RF2, AP3B1, SREBF2, SCAF11, HMGA1, RIGI, TAS2R14, PTEN, USP3,
VCL, CCPG1, RFX7, PLAC8, FOXO1, NKTR, IQGAP1, EEF2, ITGB1, FHL2, WASF2, FLNB, AKAP9, ASNS, RB1CC1, NEK7, LAMA4, MATR3, RPS2, RHPN2, PTPRR, KLF6, MAP3K2, EGR1, ITGA6
